# Staurosporine-1.3 uM in DMSO-Rat-Primary rat hepatocytes-1d

Organism: Rattus norvegicus
Source: Enrichr library DrugMatrix
Set type: genes differentially expressed in rat or human cells and tissues after a compound
Resource: https://ntp.niehs.nih.gov/drugmatrix/

Up-regulated or higher (272):
Smim14, Atp5mc2, Tbca, Desi2, Ppp3r1, Dnajc3, Serping1, Micos10, Akr1a1, Herpud1, Copa, Cpn1, Prpf39, Irf1, Ube2j1, Gtpbp2, Vdac2, Aox1, Ppcs, Tmed7, Tcp1, Tars1, Azgp1, Mrto4, Rpf2,
Kansl2, Rarres2, Ifrd1, Rpl29, Wbp1l, Sar1b, Zfp598, Jagn1, Sdc2, Slpi, Map2k5, Slc25a10, Rcl1, Akr7a3, Eif4ebp1, Prps1, Tm9sf2, Orm1, Srsf11, Alb, Atp5pb, Kdelr2, Cox7a2l, Selenop, Rps17,
Tmbim6, Ipo7, Mrpl53, Serpind1, Bsg, Srp72, Tmem11, Fbxw11, Spp2, Paics, C9, Insig2, Ssna1, Cd302, Creg1, Rps3a, Emc3, Fcf1, Phb2, Acox1, Pbld1, Reep6, Decr1, Btf3, Cisd1,
Rpl6, Sec22b, Cisd3, Cxcl1, Rpsa, Psma6, Pck1, Pon1, Eef1g, LOC100912041, Uba2, Ythdf1, Cnn3, Hrg, Rpl23, Rpl10a, Furin, Rps5, Rps11, Etf1, Arpc1a, Mrpl30, Cd14, Ubl3, Tle5,
Asgr2, Adh1c, Slc25a33, Rps20, Enc1, Rnps1, Ddx24, Tfrc, Psma1, G6pc1, Txnl4b, Nob1, Atp5mc3, Cuta, Stbd1, Grhpr, Rpl32, Gar1, Naxd, Pde4b, Slc3a2, Manf, RGD1561181, Rpl12, Ang,
Rrp7a, Fgfr2, Smpd1, Brd2, Nifk, Mat1a, Dstn, Isca2, RGD1563521, Ankrd46, Tmem97, Pah, Gpr21, Ube2b, Cmbl, Tat, Tmem41a, Srm, Eif3h, Smad5, Mrps18b, Selenbp1, Cnot9, RGD1565157, Ndufb5,
Tmed9, Cyp2e1, Gspt1, Wbp2, Gfer, Nsa2, Vkorc1, Cyp3a23-3a1, Cyp3a18, Hspa5, Ndufa3, Serpina3m, Echs1, Lamp2, Slc22a18, Timm8a1, Eif2s2, Tbce, Tram1, Stap2, Rps15, Tsku, Slc25a3, Nupr1, Kti12,
Fkbp11, Pitpnb, Cx3cl1, Mterf4, Erlin1, Fmo5, Ephx2, Yrdc, Stard10, Lrpprc, Sars1, Cyb5a, Mrpl9, A2m, Sod2, Nop53, Cdh17, Col18a1, Cox17, Pmpca, Mgst1, Cxcl10, Pgap6, Fetub, Rbm22,
Cyp2a2, Mal2, Iars1, Gars1, Coa5, Emc6, Abcf1, Pts, Lyrm1, Cxcl11, Fam162a, Plg, Rps10, Ube2f, Cth, Agt, Eef1b2, Fbp1, Apoa2, Enpp3, Snrpel1, Tmem222, Hadhb, Abhd2, Ahcy,
Larp4b, C1qbp, Tst, Ldha, Cyp1a1, Tslig2, Eif2s1, Cyp2c6, Bckdhb, Golga7, Cox5a, Acaa1b, Slc38a4, Sdhd, C18h18orf32, Prr3, Cpb2, Ccnt2, LOC494529, Pxmp4, Cxcl9, Mpc1, Pigr, Gabpb1, Srrm2,
Mrps14, Rpl21, Utp3, Atp5f1c, Ctdsp1, Ap1ar, Cyp1a2, Bzw1, Lipc, Yars1, Vtn, Mrpl16, Tmem147, Asns, Fh, Bpnt1, Acaa2, Ccdc86, Eif3g, Nup153, Tmem176a, Abhd14b

Down-regulated or lower (328):
Abcb11, Acadl, Acta1, Acta2, Actl6a, Acy1, Adi1, Adm, Adora3, Adss2, Adtrp, Afg3l2, Auh, Agrn, Aldh3a2, Anpep, Anxa5, Apcs, Apoa5, Apoc1, Apoe, Arap1, Arf4, Arl6, Arl6ip5,
Armc10, Armcx3, Asgr1, Atosb, Atp6v0b, Atp6v1f, Avpr1a, Baat, Babam2, Bag3, Bmp1, Bri3, C2, C4bpb, Ca3, Cacul1, Calm2, Calm3, Camk1, Carhsp1, Cavin3, Ccn2, Ccng1, Cd1d1, Cd276,
Cd63, Cdc42, Cdc50a, Cdh1, Cdipt, Cfl1, Cib1, Cidea, Cideb, Clp1, Clu, Cnih4, Cnp, Cnppd1, Commd8, Comt, Coprs, Cox18, Cp, Cr1l, Cryab, Csrp1, Cstb, Ctsf, Cxcl16,
Cycs, Cyp2c22, Dio3, Dnase2b, Dnpep, Dot1l, Dpp4, Dsp, Dync1i2, Dynll1, Dynll2, Ebpl, Eci3, Eef2, Emc10, Enpep, Enpp1, Ephx1, Esd, Ethe1, Fabp1, Fads1, Fads3, Fat1, Fhl2,
Flna, G3bp2, Gabarap, Gadd45a, Galnt2, Gbe1, Gclc, Gda, Glod4, Glod5, Glul, Gnb1, Gpat4, Gpnmb, Grn, Gstm1, Gstp1, Gusb, Gypc, Havcr1, Hikeshi, Hmg20b, Hmga2, Hmgn1, Hmgn3,
Hmox1, Hnrnpa1, Hnrnpk, Hp, Hprt1, Hsd3b7, Hspa8, Hspb8, Hspbp1, Iftap, Immt, Ints13, Irf7, Itih3, Itm2c, Itpa, Jtb, Jun, Jup, Kcna2, Khk, Klc1, Klf6, Kpna3, Lage3,
Ldhal1, Lgals3, Lgals3bp, Lhpp, LOC685548, Lsr, Lurap1l, Lypla2, Manba, Map2k1, Mat2b, Mfge8, Mgat1, Mgat4b, Mgmt, Msmo1, Mtmr11, Mxd4, Myadm, Myh9, Ndrg1, Ndufa5, Nedd4, Net1, Cbfb,
Ninj1, Nipsnap3a, Nlgn2, Nrep, Nsdhl, Oas1k, Olig1, Osbpl9, Osgin1, Ostf1, Pabir1, Pacsin3, Palm2akap2, Pdcd6ip, Pdia3, Pdlim1, Pdlim5, Pecr, Pgam1, Pgk1, Pgrmc1, Phlda3, Pkp2, Plaat3, Plbd2,
Plcg1, Plin3, Plk2, Plpp2, Pnrc1, Pole4, Popdc2, Ppfibp1, Ppp2ca, Ppp2cb, Prdx1, Prelid1, Prr13, Psma4, Psma5, Psmb10, Psmb3, Psmb7, Psmb9, Psmc1, Psme2, Psme4, Ptgr1, Puf60, Pyroxd2,
Rab11fip5, Raly, Ran, Rbbp7, Rbis, Rbm8a, Rbp1, Reln, Rexo2, RGD1309362, RGD1564906, Rhoc, Rnase4, Rnf128, Rnh1, Rnls, Rnpep, Rpl10, Rpl39, Rps19, Rps8, Rras, Rras2, S100a10, S100a16,
Sae1, Sdcbp, Sdf4, Sec11a, Sec11c, Selenoh, Selenow, Serpina10, Serpina3n, Serpinb9, Sh3bgr, Skap2, Slc12a7, Slc16a3, Slc2a1, Slc31a2, Slc39a4, Slc40a1, Sms, Snw1, Sorbs2, Sox4, Sptbn1, Srd5a1, Stat3,
Stmn1, Sumo3, Tacr1, Tagln, Tagln2, Tceal8, Tceal9, Tecpr1, Tes, Tln1, Tm4sf4, Tmem223, Tmem256, Tmem43, Tmem50a, Tpd52l2, Tpm4, Tpt1, Trak2, Trappc1, Trim27, Trim28, Tspan3, Tspan31, Ttc13,
Ttyh3, Tuba1b, Tubb5, Txndc12, Uap1l1, Ube2e2, Ube2l6, Ube2r2, Ube2z, Ugp2, UGT1A6, Urod, Uso1, Usp14, Usp18, Usp5, Vdac3, Vmp1, Vps25, Vps29, Vps9d1, Wdr1, Wfdc2, Wsb2, Ybx1,
Ywhah, Zfp219, Znrf1
